Gene list: CPC019 A375 6H-BRD-K51556300-10.0
Species: Homo sapiens
Database: Enrichr library LINCS L1000 Chem Pert
Set type: genes differentially expressed after treatment with a drug or compound
Resource: https://clue.io/

Up-regulated or higher (77):
AAK1, ABHD6, ABR, AFF1, AKAP13, ALG8, ALMS1, ANKRA2, ARFGAP1, ATN1, BCKDK, BCL10, C5, CA14, CACYBP, CCDC144A, CD8B, CENPN, CES2, CHMP4A, CLCA2, COPZ2, CRYGA, CRYGB, CYP2A6,
CYP2E1, DBH, DNAH3, DNTTIP2, ERC2, ERG, EXOSC4, FUBP1, GAR1, GRK6, HAB1, HACL2, HIF1A, HMGA2, HSPH1, IFI44L, IGHM, IPO9, ITGA2B, ITGA7, JMJD7, LAMC3, LOX, MAPKBP1, MARS1,
MNAT1, NEU2, NPAS1, NPBWR2, NR0B1, NR0B2, PLP1, PLPBP, PLS1, PLS3, PNLIPRP2, PPP1R14B, PSORS1C2, RECK, RFX1, RPA2, RPL28, SGF29, SIKE1, SLC22A1, SOS2, SPN, SRC, TALDO1, TANC2,
TBC1D1, TCP11L1

Down-regulated or lower (21):
- NRP1 (neuropilin 1)
- HLA-DMA (major histocompatibility complex, class II, DM alpha)
- BMP7 (bone morphogenetic protein 7)
- FXYD5 (FXYD domain containing ion transport regulator 5)
- CRK (CRK proto-oncogene, adaptor protein)
- DR1 (down-regulator of transcription 1)
- RPL39L (ribosomal protein L39 like)
- ARMC9 (armadillo repeat containing 9)
- MCTP1 (multiple C2 and transmembrane domain containing 1)
- DDX10 (DEAD-box helicase 10)
- PPP1R17 (protein phosphatase 1 regulatory subunit 17)
- HCN2 (hyperpolarization activated cyclic nucleotide gated potassium and sodium channel 2)
- CAD (carbamoyl-phosphate synthetase 2, aspartate transcarbamylase, and dihydroorotase)
- TIMELESS (timeless circadian regulator)
- ARHGAP28 (Rho GTPase activating protein 28)
- ADA (adenosine deaminase)
- AKR1C1 (aldo-keto reductase family 1 member C1)
- CREB3L1 (cAMP responsive element binding protein 3 like 1)
- ATP6V1E1 (ATPase H+ transporting V1 subunit E1)
- RMC1 (regulator of MON1-CCZ1)
- KCNA6 (potassium voltage-gated channel subfamily A member 6)
